Organism: Homo sapiens
Source: Harmonizome dataset Tahoe Therapeutics Tahoe 100M Perturbation Atlas
Set type: drug perturbation
Association: gene-drug perturbation associations by differential expression of gene following drug perturbation
Measurement: gene expression by RNA-seq

Increased expression (100):
MCL1, GPRC5A, ERRFI1, CRIM1, ELL2, SRGAP1, GBE1, HERC4, SLC2A3, IGFBP3, TRIO, EEF1A1, ERO1A, ESYT2, SAMD4A, SLC38A2, NDRG1, STC2, SPAG9, CD109, ITPRID2, EFNA5, COPA, EPB41L3, NBAS,
KDM6A, BIRC6, OGA, ANXA5, AKAP13, SCD, GOLGA4, PPFIBP1, UBA6, KMT2E, RTN4, FAM13A, ADAM17, PSME4, MSN, UGCG, FNDC3A, PICALM, RBPJ, NUP58, TNFAIP3, AVL9, EEF2, EZR, DDIT4,
ECT2, WDR45B, HELZ, WDR43, FLNB, TPD52, USP34, PTEN, NR4A1, ATP13A3, ABL2, FMNL2, RICTOR, KMT2C, RAP1B, CNOT1, ADAM9, RUNX1, P4HA1, FNIP1, JMJD1C, ENTPD7, CCNL1, IGF2BP3, ATP1B3,
CHD1, MEF2D, ATXN2, RBM39, DDX3Y, LAMA1, HIVEP2, EGR1, RNF145, USP9X, SREBF2, VMP1, ECPAS, MCTP1, ARIH1, SEC24A, NIPA1, SMG1, PABPC1, CTBP2, PPP2R2A, COG5, VEGFA, RAB7A, TBC1D8

Decreased expression (100):
- PDE4D (phosphodiesterase 4D)
- ASPH (aspartate beta-hydroxylase)
- CD55 (CD55 molecule (Cromer blood group))
- PDE10A (phosphodiesterase 10A)
- PSD3 (pleckstrin and Sec7 domain containing 3)
- GAPDH (glyceraldehyde-3-phosphate dehydrogenase)
- COL5A2 (collagen type V alpha 2 chain)
- CYP1B1 (cytochrome P450 family 1 subfamily B member 1)
- HSP90AA1 (heat shock protein 90 alpha family class A member 1)
- TPT1 (tumor protein, translationally-controlled 1)
- PCBP3 (poly(rC) binding protein 3)
- NALF1 (NALCN channel auxiliary factor 1)
- RPS27A (ribosomal protein S27a)
- PTMA (prothymosin alpha)
- SMYD3 (SET and MYND domain containing 3)
- DPP10 (dipeptidyl peptidase like 10)
- PLCB1 (phospholipase C beta 1)
- VIM (vimentin)
- FTL (ferritin light chain)
- NRCAM (neuronal cell adhesion molecule)
- RPL26 (ribosomal protein L26)
- ENO1 (enolase 1)
- RPLP1 (ribosomal protein lateral stalk subunit P1)
- MAML3 (mastermind like transcriptional coactivator 3)
- TMSB10 (thymosin beta 10)
- COL4A5 (collagen type IV alpha 5 chain)
- HSP90B1 (heat shock protein 90 beta family member 1)
- RPL12 (ribosomal protein L12)
- SEMA3A (semaphorin 3A)
- RPS24 (ribosomal protein S24)
- NPM1 (nucleophosmin 1)
- PTGR1 (prostaglandin reductase 1)
- CDH11 (cadherin 11)
- UBC (ubiquitin C)
- RPS8 (ribosomal protein S8)
- SPOCK1 (SPARC (osteonectin), cwcv and kazal like domains proteoglycan 1)
- NAP1L1 (nucleosome assembly protein 1 like 1)
- ADARB2 (adenosine deaminase RNA specific B2 (inactive))
- PRKN (parkin RBR E3 ubiquitin protein ligase)
- RPS3 (ribosomal protein S3)
- HSPD1 (heat shock protein family D (Hsp60) member 1)
- RPL19 (ribosomal protein L19)
- RPS12 (ribosomal protein S12)
- GNAS (GNAS complex locus)
- CXCL8 (C-X-C motif chemokine ligand 8)
- RPL38 (ribosomal protein L38)
- ADAMTS6 (ADAM metallopeptidase with thrombospondin type 1 motif 6)
- NCOA7 (nuclear receptor coactivator 7)
- HSP90AB1 (heat shock protein 90 alpha family class B member 1)
- RPLP0 (ribosomal protein lateral stalk subunit P0)
- CDH13 (cadherin 13)
- IFIT3 (interferon induced protein with tetratricopeptide repeats 3)
- AKR1C1 (aldo-keto reductase family 1 member C1)
- RPL13A (ribosomal protein L13a)
- RACK1 (receptor for activated C kinase 1)
- AHNAK (AHNAK nucleoprotein)
- PDE3A (phosphodiesterase 3A)
- RPL37A (ribosomal protein L37a)
- ABCC2 (ATP binding cassette subfamily C member 2)
- HNRNPA2B1 (heterogeneous nuclear ribonucleoprotein A2/B1)
- HSPA5 (heat shock protein family A (Hsp70) member 5)
- SPTBN1 (spectrin beta, non-erythrocytic 1)
- RPL9 (ribosomal protein L9)
- FN1 (fibronectin 1)
- TXNRD1 (thioredoxin reductase 1)
- RPL31 (ribosomal protein L31)
- AOPEP (aminopeptidase O (putative))
- RPL37 (ribosomal protein L37)
- BZW1 (basic leucine zipper and W2 domains 1)
- P3H2 (prolyl 3-hydroxylase 2)
- RPL4 (ribosomal protein L4)
- ANTXR1 (ANTXR cell adhesion molecule 1)
- S100A6 (S100 calcium binding protein A6)
- B2M (beta-2-microglobulin)
- ACTG1 (actin gamma 1)
- LOC112694756 (uncharaterized LOC112694756)
- ADGRB3 (adhesion G protein-coupled receptor B3)
- RTN1 (reticulon 1)
- PALLD (palladin, cytoskeletal associated protein)
- SRGN (serglycin)
- NCKAP5 (NCK associated protein 5)
- SLC7A11 (solute carrier family 7 member 11)
- CDC42BPA (CDC42 binding protein kinase alpha)
- RPL23 (ribosomal protein L23)
- PRDX1 (peroxiredoxin 1)
- S100A10 (S100 calcium binding protein A10)
- ZC3HAV1 (zinc finger CCCH-type containing, antiviral 1)
- GRAMD1B (GRAM domain containing 1B)
- TENM3 (teneurin transmembrane protein 3)
- WSB1 (WD repeat and SOCS box containing 1)
- RPH3AL (rabphilin 3A like (without C2 domains))
- MAP7 (microtubule associated protein 7)
- MT2A (metallothionein 2A)
- RPL11 (ribosomal protein L11)
- RAD51B (RAD51 paralog B)
- RPS4X (ribosomal protein S4 X-linked)
- IER3 (immediate early response 3)
- RPS29 (ribosomal protein S29)
- VDAC1 (voltage dependent anion channel 1)
- SQSTM1 (sequestosome 1)

Gene set: Piroxicam_NCI-H460
Piroxicam perturbation in NCI-H460 cell line (Tahoe Therapeutics)
